# Crispr Non-Canonical Nucleosome Baf GSE129846 3

Organism: Mus musculus
Source: Enrichr library RNAseq Automatic GEO Signatures Mouse
Set type: genes differentially expressed between conditions of a GEO RNA-seq study

Up-regulated or higher (250):
2900026A02Rik 4930503L19Rik Abca1 Abca7 Abcb9 Ace Acp5 Actn1 Aim2 Aplp2 Apol7e Appl2 Arap3 Arhgap18 Arhgef5 Arid5a Arrb1 B4galt1 Baz2b BC094916 Bcl2a1b Bcl2l11 Bcl6 Bhlhe40 Bicral
Btg1 Btg2 Btg3 Cables1 Calcoco1 Camk2b Card6 Cblb Cbx4 Ccdc22 Ccni Cd101 Cd28 Cd3d Cd3e Cd3g Cd4 Cd7 Cd96 Cep97 Cercam Chrnb1 Chst11 Chst12 Cldnd1
Coxfa4l3 Cpne7 Ctdsp2 Ctsw Dgat1 Dnajc1 Dnajc15 Dock2 Dusp5 Eeig1 Eif2ak3 Emb Epb41 Epsti1 Ermn Errfi1 Evi2a Evl Ezh1 Fam117a Fbxo32 Fosl2 Fyco1 Gbp4 Gbp8
Gbp9 Gcnt1 Gfi1 Gimap5 Gimap6 Gimap7 Gm10406 Gm14519 Gm2423 Gm28437 Gm4045 Gpm6b Gramd1a Grina Gsap Gstt1 Gvin1 Hemk1 Hip1r Hsd17b11 Dap Ifi206 Ifi208 Ifi209 Ifi213
Ifi27 Ifit1bl1 Ifngr1 Igbp1 Igf1r Il10 Il12rb2 Il18r1 Il18rap Il1r2 Isy1 Itgb3 Itm2a Jak2 Jak3 Kctd12 Kifc2 Klhl24 Klhl6 Ldlrad4 Lgals3 Lgals3bp Lilrb4a Lilrb4b Ly6g
Lztfl1 Mapre3 Mcam Mpp2 Mxd1 Neurl3 Nr3c1 Nsmaf Osbpl5 Ostf1 Padi2 Paxbp1 Pbxip1 Pcmtd1 Pcmtd2 Pdcd1 Pde2a Pde3b Pde4a Pde4d Peli1 Penk Pfdn5 Pgm2l1 Phlpp1
Plcg2 Plscr1 Ppp1r12a Ppp1r3f Prex1 Prickle3 Prkacb Prkx Pstpip1 Ptk2b Ptpn22 Pygl Rab8b Rabep2 Rasa3 Rassf2 Rbpj Rexo5 Rgs2 Rgs9 Rhoq Rictor Rigi Rnf157 Rnf167
Rora Rsrp1 Runx2 Samhd1 Satb1 Sbno2 Sdc4 Sdf4 Sema4f Serpinb1a Serpinb6a Serpinb6b Serpini1 Sesn3 Sh3kbp1 Sipa1l1 Skap1 Slc12a7 Slc25a45 Slc30a4 Slc37a2 Slc48a1 Slc4a7 Slc9a2 Slfn1
Slfn2 Smap2 Smim3 Smox Smpdl3a Snx13 Snx14 Snx18 Sorl1 Sqor Srpk2 St8sia6 Stat1 Stat4 Stom Susd3 Syp Sytl2 Tbc1d4 Tcf7 Tent5c Tg Tgfbr2 Tiparp Tle2
Tmem71 Tnfaip3 Tnfrsf9 Tpst2 Traf1 Trim12a Trim5 Tsc22d3 Tspan13 Ttc3 Ttc39c Tut4 Txnip Ube2h Unc119b Usp28 Vps13c Vps37b Vwa5a Wdtc1 Zfp318 Zfp36l2 Zfp53 Zfp948 Zyx

Down-regulated or lower (250):
a, A630001G21Rik, Aacs, Acly, Actb, Acvrl1, Adam19, Adpgk, Aen, Afg2a, Aida, Akap13, Angptl2, Anp32e, Apex1, Ass1, Atad3a, Atic, Atp13a3, Bop1, Cacna1c, Cad, Ccnd2, Ccr2, Ccr5,
Ccs, Cct3, Cd2, Cd200r1, Cd27, Cd48, Cdca7, Cdhr3, Cdk6, Cdkn2b, Cfap91, Chd3, Chlsn, Cish, Cndp2, Ccr4, Cog5, Ctps1, D430019H16Rik, Ddx21, Ddx39a, Dhcr24, Diablo, Dkc1, Dnah7a,
Dnah8, Dnmt1, Dock4, Drc1, Eif4a-ps4, Eif4a1, Eif4e, Eif5a, Emilin2, Emp1, Enah, Eno3, Ergic1, Etv5, Exosc2, Fabp5, Fads2, Fasn, Fkbp1a, Fkbp4, Fos, Foxp3, Gad1, Gart, Gata1,
Gbp2b, Gbp5, Gldc, Gm13237, Gm14176, GM20489, GM21738, Gm43064, Gm7206, Gpr83, Gzmb, Gzmc, H2az1, Hepacam2, Hirip3, Hmgb2, Hmgcs1, Hmgn2, Hnrnpab, Hsp90ab1, Hspa9, Hspd1, Iars1, Idi1, Ifi27l2a,
Ifi47, Ifitm1, Ifitm3, Ifitm6, Igfbp4, Ighd, Ighm, Igkc, Iigp1c, Il2ra, Il6st, Il7r, Impdh2-ps, Inpp4b, Ipo4, Ipo5, Itga6, Itih5, Izumo1r, Jpt2, Kcnj15, Lama5, Larp1, Lgals7, Lif,
Lmnb1, Lrp8, Lta, Ltb, Ltf, Ly6c2, Mapk11, Mat2a, Mcm2, Mcm3, Mcm5, Mki67, Mov10, Mthfd1, Myadm, Myb, Mybbp1a, Mybl2, Myo6, Ncoa3, Nme1, Noc2l, Noc4l, Myc, Nolc1,
Nop56, Nop58, Nsun2, Nup160, Oas2, Odc1, Osm, Pa2g4, Pclaf, Pcx, Phb1, Phgdh, Pitpnm2, Plxdc1, Ppa1, Ppia, Ppm1l, Prg4, Prkar1b, Prok1, Prpf31, Psat1, Psd3, Ptger4, Ptma,
Ptp4a3, Ptpn9, Ptprc, Pygm, Qng1, Ran, Ranbp1, Rasgrp1, Rbbp7, Rcan3, Rcc1, Rexo2, Rassf4, Rrm2, Ruvbl1, S100a6, Sae1, Sec24a, Sell, Sf3b3, She, Shmt2, Slc39a10, Slc39a6, Slc7a1,
Slc7a5, Socs2, Srm, St3gal2, Svep1, Syk, Sypl1, Tead1, Tfdp1, Tfrc, Tgfb1, Tgm1, Tiam1, Timp2, Tlr1, Tlr2, Tmed10, Tmem106a, Tnfrsf13b, Tnfrsf18, Tnfrsf1b, Tnfrsf4, Tob2, Trat1, Trbv19,
Treml2, Trgc1, Trgc2, Trib2, Trp53, Tsr1, Tuba1b, Tuba4a, Tube1, Tubgcp4, Uhrf1, Unc13a, Urb2, Usp27x, Utp20, Vrk1, Wdr43, Wdr75, Wdr82, Wnk1, Xbp1, Xxylt1, Zbtb32, Zfp708, Zscan29

Study: GSE129846
